Organism: Homo sapiens
Source: Harmonizome dataset CMAP Signatures of Differentially Expressed Genes for Small Molecules
Set type: small molecule perturbation
Association: gene-small molecule associations by differential expression of gene following small molecule perturbation
Measurement: gene expression by microarray

Increased expression (96):
ACRV1, ADAM12, APBA1, ARR3, ART1, BRME1, CACNA1I, CBARP, CEACAM7, CFTR, CHRNA2, CHRNB2, CNIH3, CNTNAP2, COL1A1, CRMP1, CYLD, CYTH1, CYTH4, DIO2, DNAH17, DNAJA4, DNAJC24, DRD2, EFR3B,
EPHB2, EXOC6B, FCGBP, FLI1, FOXG1, GAB1, GK, GLYR1, GPR137, GRM2, GSTT4, HECW1, HLA-DPA1, HOXD11, ICOSLG, IFFO1, IFIT1, INHBA, IRF4, KCNJ5, KIF25, KITLG, KRT8, LRRC15, MAK,
MBD2, MDM2, MED16, MINDY2, MMP13, MMP25, MYL4, NDOR1, NEU3, NF2, NOTCH4, NPY4R, NR4A2, NUP188, OPRL1, OR10H1, PARP3, PARVA, PDHA2, PKP2, PLAC4, PLCH1, PMCHL1, PML, POU2F2,
PRB1, PRDX2, RAPGEF5, RASSF4, RND2, RNF126P1, SH3BP2, SHFL, SIRT5, SLC4A4, SNAP25, SPRR1B, TNPO2, TNXB, TPSG1, TRPM8, TTLL7, WIPI2, XIAP, ZIM2, ZNF507

Decreased expression (99):
- A4GALT (alpha 1,4-galactosyltransferase (P1PK blood group))
- AHNAK2 (AHNAK nucleoprotein 2)
- ALDOC (aldolase, fructose-bisphosphate C)
- ALOX12 (arachidonate 12-lipoxygenase, 12S type)
- ANP32A-IT1 (ANP32A intronic transcript 1)
- APLP1 (amyloid beta precursor like protein 1)
- APOLD1 (apolipoprotein L domain containing 1)
- ARHGEF17 (Rho guanine nucleotide exchange factor 17)
- BAHCC1 (BAH domain and coiled-coil containing 1)
- BCO1 (beta-carotene oxygenase 1)
- BICDL1 (BICD family like cargo adaptor 1)
- C10orf95 (chromosome 10 open reading frame 95)
- C3 (complement C3)
- CACNA1H (calcium voltage-gated channel subunit alpha1 H)
- CAMK1 (calcium/calmodulin dependent protein kinase I)
- CCDC71 (coiled-coil domain containing 71)
- CGA (glycoprotein hormones, alpha polypeptide)
- CHRM3 (cholinergic receptor muscarinic 3)
- CHRNA6 (cholinergic receptor nicotinic alpha 6 subunit)
- CIC (capicua transcriptional repressor)
- CORO7 (coronin 7)
- CRIP1 (cysteine rich protein 1)
- CRLF1 (cytokine receptor like factor 1)
- DBF4B (DBF4B-CDC7 kinase regulatory subunit)
- DCUN1D2 (defective in cullin neddylation 1 domain containing 2)
- DOC2A (double C2 domain alpha)
- DRD1 (dopamine receptor D1)
- ENO3 (enolase 3)
- FADS2 (fatty acid desaturase 2)
- FAM110B (family with sequence similarity 110 member B)
- FARP2 (FERM, ARH/RhoGEF and pleckstrin domain protein 2)
- FBXW4P1 (F-box and WD repeat domain containing 4 pseudogene 1)
- FUT1 (fucosyltransferase 1 (H blood group))
- GADD45G (growth arrest and DNA damage inducible gamma)
- GAMT (guanidinoacetate N-methyltransferase)
- GLB1L (galactosidase beta 1 like)
- GPR157 (G protein-coupled receptor 157)
- GPR176 (G protein-coupled receptor 176)
- H1-3 (H1.3 linker histone, cluster member)
- H2BC14 (H2B clustered histone 14)
- H4C4 (H4 clustered histone 4)
- HMOX1 (heme oxygenase 1)
- HYI (hydroxypyruvate isomerase (putative))
- IDI2-AS1 (IDI2 antisense RNA 1)
- INPP5J (inositol polyphosphate-5-phosphatase J)
- KCNS1 (potassium voltage-gated channel modifier subfamily S member 1)
- KIAA0319L (KIAA0319 like)
- KLK8 (kallikrein related peptidase 8)
- LIME1 (Lck interacting transmembrane adaptor 1)
- LIN7B (lin-7 cell polarity scaffold B)
- LMBR1L (limb development membrane protein 1 like)
- MAP4K2 (mitogen-activated protein kinase kinase kinase kinase 2)
- MAPK10 (mitogen-activated protein kinase 10)
- MC1R (melanocortin 1 receptor)
- MFGE8 (milk fat globule EGF and factor V/VIII domain containing)
- MUC3B (mucin 3B, cell surface associated)
- NAA80 (N-alpha-acetyltransferase 80, NatH catalytic subunit)
- NDUFAF7 (NADH:ubiquinone oxidoreductase complex assembly factor 7)
- NPIPB15 (nuclear pore complex interacting protein family member B15)
- PIGN (phosphatidylinositol glycan anchor biosynthesis class N)
- PLA2G15 (phospholipase A2 group XV)
- PLEKHF1 (pleckstrin homology and FYVE domain containing 1)
- PLEKHS1 (pleckstrin homology domain containing S1)
- PODNL1 (podocan like 1)
- POLL (DNA polymerase lambda)
- PPARG (peroxisome proliferator activated receptor gamma)
- PRR4 (proline rich 4)
- RAB3IL1 (RAB3A interacting protein like 1)
- RAI14 (retinoic acid induced 14)
- RALGPS2 (Ral GEF with PH domain and SH3 binding motif 2)
- RNF43 (ring finger protein 43)
- RPL13P5 (ribosomal protein L13 pseudogene 5)
- SCGB2A2 (secretoglobin family 2A member 2)
- SERGEF (secretion regulating guanine nucleotide exchange factor)
- SIRT4 (sirtuin 4)
- SIX1 (SIX homeobox 1)
- SOAT2 (sterol O-acyltransferase 2)
- STARD13 (StAR related lipid transfer domain containing 13)
- TAOK1 (TAO kinase 1)
- TEP1 (telomerase associated protein 1)
- TESC (tescalcin)
- TFAP4 (transcription factor AP-4)
- TFDP3 (transcription factor Dp family member 3)
- TICAM1 (TIR domain containing adaptor molecule 1)
- TIMM50 (translocase of inner mitochondrial membrane 50)
- TMEM120B (transmembrane protein 120B)
- TNFRSF14 (TNF receptor superfamily member 14)
- TNS2 (tensin 2)
- TOP6BL (TOP6B like initiator of meiotic double strand breaks)
- UPP1 (uridine phosphorylase 1)
- USB1 (U6 snRNA biogenesis phosphodiesterase 1)
- VIPR1 (vasoactive intestinal peptide receptor 1)
- VPS9D1 (VPS9 domain containing 1)
- WDR33 (WD repeat domain 33)
- WNT16 (Wnt family member 16)
- ZBED1 (zinc finger BED-type containing 1)
- ZNF532 (zinc finger protein 532)
- ZNF747 (zinc finger protein 747)
- ZSWIM1 (zinc finger SWIM-type containing 1)

Gene set: santonin-3877
